# TEDC1

Organism: Homo sapiens
Source: CM4AI KOLF21J CRISPRi Gene Perturbation Atlas, Harmonizome

Up-regulated genes (101):
AADAT, ANO9, APOLD1, ARHGEF6, AVIL, BAG6, BMP8B, BSCL2, BTG2, C1orf115, CACNG5, CALCRL, CAPN15, CARD8, CCDC15, CEP95, CFAP210, CHCHD7, CLIC4, COMMD8, CTRL, CYP27A1, CYP4B1, CYTIP, DOK3,
EBF1, EMILIN1, ERO1A, FBLL1, FJX1, FOXP4, GDF15, GRPEL2, GYPE, HHIP, HLA-DRA, HMGB3, IL2RB, ILDR1, INMT, IRAK3, ISM1, KANK4, KIAA0513, LEAP2, LIN37, M6PR, MB21D2, NME1, NPPC,
NUAK2, OAZ1, ORMDL2, OST4, PDE6G, PDXP, PIK3AP1, POLR2D, PPP1R42, PRR14, PTCH1, PVALB, PYGO1, RASL11B, RPL19, RPL23, RPL39, RPL9, RPS13, RPS15A, RPS23, RPS27A, RPS27L, RPS4X, SELENOS,
SEPTIN10, SLBP, SLC12A1, SLC7A6, SMIM1, SMIM29, SYNPO, TMEM229A, TMEM253, TPT1, TRIM34, TTC19, UNC119, UQCRH, USP18, UTF1, VSIG10L, VWA5A, WDR55, ZNF214, ZNF287, ZNF526, ZNF764, ZNF770, ZNF99,
ZSWIM6
